Citalopram-90 mg/kg in Corn Oil-Rat-Liver-5d
Rattus norvegicus, Enrichr library DrugMatrix

Set type: genes differentially expressed in rat or human cells and tissues after a compound
Resource: https://ntp.niehs.nih.gov/drugmatrix/

Up-regulated or higher (289):
Emc3, CES5, Rpl18, LOC685548, Serp1, Sec23b, Swi5, Park7, Fabp7, Ei24, Micos10, Eif5, Il6r, Gc, Lsm5, Xylb, Slc40a1, Aasdhppt, Atp5pb, C2, C1galt1c1, Mrpl43, Nipsnap3a, Ndufb11, Smim14,
Jag1, Akr1c14, Pum3, F10, Pon2, Cfap20, Ndfip1, SULT1C1, Mpst, Emc10, Cdc42, Slc10a1, Immt, Hmgb1, Tmem38b, Cdh17, Rpp14, HSD3B, Mat1a, Ugt2b15, Desi2, Ammecr1l, Fam162a, Ddc, Snx5,
Rexo4, Nudt21, Tram1, Zc3h15-ps3, Dhtkd1, Rad23b, Cyp7a1, Cfi, Gtf2h5, Pigu, Wbp1l, Ivns1abp, Gbe1, P4hb, Havcr1, Rbis, Adtrp, Cd63, Stt3b, Mtch2, Sult1e1, Ybx3, Atp5f1a, Cisd1, Lipc,
Gdi2, Klf9, Slc37a4, Nr1i2, Tmed2, Serpina10, Spcs3, Creg1, Ssr3, Adi1, Tpt1, Myadm, Rida, Tgoln2, Vmp1, Cmpk1, Cars1, Sdcbp, Cdc50a, Gjb1, Apcs, Uba2, Itih4, Sorbs1, Stard10,
Mrnip, Lamp1, Etf1, Grhpr, Rbm25l1, Cd74, Myd88, RGD1564906, Mtss1, Pgcka1, Chpt1, Fndc3a, Serpina3n, Lypla2, Ndufs2, Snrpel1, Psma4, Glul, Dram2, Tm9sf2, Gstm1, Gsta3, A2m, Rpsa, Mbl1, Ppp2r5e,
Upb1, Auh, Pgam1, Babam2, Alb, Snrnp27, Reln, Cltc, Nme2, Sult1a1, Rcbtb2, Ephx1, Cth, Trappc13, Tbca, Cyp3a18, Enpp3, Rab5if, Dynll2, Tmed7, Hsd3b7, Nifk, Pfdn5, Icam1, Stag1,
Atp5mc3, Chmp5, Fcgrt, Gchfr, Plpp5, Gars1, Fbxo9, Hmgn1, Larp4b, Rpl39, Cept1, Sod1, Abhd17c, Tmem183a, Kynu, Retreg1, Bri3, Ndufv2, Fmo5, Itih3, Spp2, Tmed9, St3gal6, Rpl23, Nudt4,
Sypl1, F5, Ccl22, RT1-Da, Selenof, Enpp2, Serpina3c, Hao2, Cyp1a2, Abhd8, C1s, Rnf10, Cks1b, Dnajb9, Prdx4, Psma6, Osbpl9, Fcf1, Tns1, Timm13, Ugp2, Arf4, Glyatl2, Retsat, Maob,
HIAT1, Cyp2a2, Hspa8, Asgr1, Fmo1, Tsen34, Depp1, Gamt, Rps8, Ltap1, Cand1, Cyp3a23-3a1, Yipf5, Mrps7, Rnf128, Sdhd, Mpc1, Rps19, Mtpn, Lrpap1, Slc38a3, Rps20, Tarbp2, Mxd4, Proc,
Hsbp1, Uqcrh, Thada, Csad, St6galnac3, Uhrf2, Cd302, Pcbp1, Zfand6, Nfe2l2, Arl8b, Akap4, Cdo1, Lamp2, As3mt, Rfk, Sec22b, Tmem205, Yipf1, Ddx50, Rcl1, Gsta2, Myo1b, Ankrd13c, Srm,
Apoa2, Ndufa5, Mtx2, Vtn, Tmem11, Polg2, Zfp36l1, Adprs, Ccl6, Lamtor2, Nfib, Acsl4, Cxxc5, Rnls, Pdia3, Clta, Etfb, Tspan12, Timm23, Marchf6, Apoa1, Xirp1, Pigr, UGT1A6, Rnase4,
Aadat, Bcas2, Rdh16, Ubl3, Pacc1, Psmb7, Dusp7, RGD1563521, Exosc4, Cyp2c6, Nipsnap1, Dusp11, Cyp2c11

Down-regulated or lower (311):
Dnajc3, Tln1, Rps11, Tgm2, Pck1, Notch2, Cyp51, Acadm, Rbbp7, Ibsp, Slco2b1, Abi1, Me1, Stac3, Tmem223, Anapc2, Mrpl15, Comt, Nit2, Mgst1, Nrep, Gclc, Rpl32, Trap1, Scp2,
Aldh3a2, G0s2, Plg, Tubb4b, Med1, Samm50, Mgat4b, Acadvl, Atp5po, Wbp2, Fahd2a, Asgr2, Cxcl12, Cyp2e1, Mvd, Nptxr, Cpb2, Fasn, Fabp1, Acly, Hal, Fmc1, Eef2, Orm1, Vrk3,
Haao, Helz2, Apoe, RGD1565157, Adhfe1, Ndufb8, Glod5, Cpt1a, Hhex, Tmem150a, Oas1k, Acaa1b, Ilk, Sult2a1, Cbs, Ppp1r3c, Ctdsp1, Rps17, Mrps5, Cpn1, RGD1561181, Bsg, Stmp1, Srsf11, Serpind1,
Cyp4f6, Usp3, Selenbp1, Btf3, Tln2, Rpl12, Ftcd, Ywhah, Selenop, Psmb3, Acox1, Mlycd, Capn15, Hacl1, Ldha, Hrg, Ctsh, Papss2, Fcna, Mrpl11, Chst10, Serping1, Akr1d1, Lcat, Psmc1,
Nsdhl, Gusb, Fdft1, Anapc11, Ca3, Eif4g2, Cox7b, LOC100125365, Acss2, C9, Alad, Ehhadh, Dhrs1, Kmo, Msrb1, Apoc1, Acy1, Slc38a2, Nit1, Pah, Adh1c, C3, Msmo1, Tmem14c, Sert1,
Agpat2, Araf, Gda, Tsc22d1, Lrp1, Hspa5, Rrp7a, Aspg, Fgb, Popdc2, Slc27a2, Rarres2, Gck, Katnbl1, Mrps35, Hp, Abcb11, Sumo3, Cyb5a, Ahcy, Mgat3, Abat, Reep6, Pon1, Tnf,
Nherf1, Uox, Khk, Pmvk, Nr1h4, Atp5f1d, Prdx2, Cp, Hmga2, Macrod1, Cavin3, Rab38, Slc25a25, Dpys, Vkorc1, Cib2, Tacr1, Rpl10a, Slc66a2, Rack1, Septin9, Adipor2, Kmt2b, Adora3, S100a9,
Slc25a20, Prph, Cyp17a1, Mrps28, Btg2, Nudt7, Pyroxd2, Lman1, Mtarc1, Cox5a, Pxmp2, Dus1l, Acadl, Nlgn2, Vps51, Serpina3m, Prodh1, Cisd3, Prdx1, Baat, Nedd4, Smad5, Mag, Faap24, Prlr,
Lage3, Canx, Eif2s1, Azgp1, Tprg1l, Dapk1, Ces1c, Napa, Hpn, Hspe1, Serpini2, Tat, Atp5mc1, Ppdpf, Itm2c, Cyp2c22, Phlda3, Rab17, Pgap6, Ghdc, Map4k3, Slc25a10, Hadh, Sptbn1, Smpd1,
Gldc, Shmt2, Ang, Tst, Inhbe, Crat, Sparc, Kdelr1, Hadhb, Nr1h3, Fads2, Tsku, Acsl1, Gcgr, Abcc6, Insig2, Fbp1, Tpcn1, Npc2, Kcna2, Urah, Pttg1ip, C5l1, Rps3a, Slpi,
G6pc1, Banf1, Mmp2, Cyp2f4, Slc22a1, Pklr, Akr1a1, Lamtor1, Mrpl17, Cmtr1, Tars1, Rps15, Cops9, Aox1, Puf60, Psmc4, Bckdhb, Slc22a18, Fth1, Kgd4, Guk1, Asic3, Clpp, Srd5a1, Rpl10,
Pecr, Cmbl, Tmem176a, Dnase1l3, Adamtsl4, Ugdh, Apoa5, C1qa, Myh9, Bola1, Rps6, Rpl6, Copz1, Psma5, Ube2l6, Acaa2, Slc25a3, Csrp1, Prodh2, Osgin1, Amacr, Eci3, Naxe, Prg2, Pnp,
Ppa1, Gckr, Mvk, Phb2, Tmem126a, Slc22a7, Atp5mc2, Gnmt, Acta2, Mmp15, Uso1
